Gene list: AB-08-HT45_0.1uM
Species: Homo sapiens
Database: Harmonizome dataset NIBR DRUG-seq U2OS MoA Box Gene Expression Profiles
Description: Dose=0.1uM, Fenoldopam, Dopamine D1 Agonists targeting DRD1 (Novartis, 3341)
Link: https://pubchem.ncbi.nlm.nih.gov/compound/3341
Set type: drug perturbation
Association: gene-drug perturbation associations by differential expression of gene following drug perturbation
Measurement: gene expression by RNA-seq

Increased expression (3):
FKBP1A, PDE4B, GAPDH

Decreased expression (1):
- PKN2 (protein kinase N2)
